vitexin
Homo sapiens, DSigDB

Evidence: expression signature from Connectivity Map microarrays

Up in MCF7 cells (2):
- CYP1B1 (cytochrome P450 family 1 subfamily B member 1)
- CYP1A1 (cytochrome P450 family 1 subfamily A member 1)
